Organism: Homo sapiens
Source: Harmonizome dataset Tahoe Therapeutics Tahoe 100M Perturbation Atlas
Set type: drug perturbation
Association: gene-drug perturbation associations by differential expression of gene following drug perturbation
Measurement: gene expression by RNA-seq

Increased expression (100):
IGFBP3, AKAP12, COL6A3, KYNU, SLC7A11, STC1, ZNF638, MKI67, DGKD, HSP90AB1, FTH1, TOP2A, FAM13A, TXNRD1, NAV2, ANKRD36, MYO10, ASPM, PPFIBP1, MAP4K4, IGF2BP3, CD55, SQSTM1, GRAMD1B, SMAD3,
NFE2L1, METTL15, PPP1R15A, CTSB, NPM1, MCTP2, NR3C1, HYCC1, ZC3H11A, PCBP2, ZFAND3, PLOD2, TLN1, YTHDC1, GIGYF2, RNF216, FLNA, LUC7L3, EIF4G2, CHD1, WWTR1, HIVEP2, BNIP3, ZBTB38, CENPF,
HELZ, ABL2, HNRNPA1, VEGFC, HUWE1, CKAP5, EIF4B, HNRNPU, YWHAG, JUN, KIAA1217, PPP2R1A, EEF2, JARID2, CDK5RAP2, UBE3C, NPC1, WDR26, UMAD1, SYNE2, AOPEP, PCDHB16, RAD18, TAF1D, PLEC,
EIF3A, RPL3, SLC39A11, MDM2, PRKDC, ATP2C1, PCNT, DNMBP, BHLHE40, SUPT6H, MACF1, MBNL1, MICAL2, CEP192, DUSP16, NLGN1, LTN1, SH3KBP1, SPTBN1, TXNIP, EEF1A1, FAM219A, WDPCP, USP36, TNKS

Decreased expression (100):
GAPDH VIM TMSB10 NALF1 FN1 MT2A TGFBI NDRG1 KCNMA1 FTL PDE4D SDK1 SEMA5A ASPH SEMA3A HLA-B POTEF VCL LOX FNDC3B LDHA GRB10 EGR1 RTN4 RPL35A
DTNA TPT1 TPM4 PTGS2 PDIA3 IGF2 PTMA GARS1 S100A10 ZC3HAV1 IQCJ-SCHIP1 GFPT1 TIMP3 GNB1 PABPC1 HSP90B1 RPS24 PKM RABGEF1 RPL9 GNAS AGAP1 TRIO ZSWIM6 ANTXR2
S100A6 P4HB ZNF804A HSPA5 RPS8 HMGA1 GNPDA1 RPLP0 CALD1 HSP90AA1 CALR RBMS3 OXR1 NAV1 ENO1 KCNQ5 EGFR ACTG1 RAB1A CHCHD2 TNS3 HLA-C ALCAM RPL37A CALM1
SERPINH1 PGK1 HILPDA CAVIN1 SDC4 NAALADL2 RPL31 MMP12 ZMYND8 RPL27A GPC6 SUPT3H TMEM158 VDAC1 WASF2 PDLIM5 PPIB DIAPH2 KPNB1 BACE2 CLIC4 TAGLN2 CD99 KDELR2 WSB1

Gene list: Fluvoxamine (maleate)_H4
Fluvoxamine (maleate) perturbation in H4 cell line (Tahoe Therapeutics)
